BRD-K06234293_-666_MCF7_24.0_h_10.0_um
Homo sapiens, Harmonizome dataset LINCS L1000 CMAP Signatures of Differentially Expressed Genes for Small Molecules

Set type: small molecule perturbation
Association: gene-small molecule associations by differential expression of gene following small molecule perturbation
Measurement: gene expression by L1000 assay

Increased expression (53):
RNASE6, GREM1, DUSP4, CD44, RGCC, FHL1, ATP6V1D, FN1, SH3BGRL, CD24, CPE, A2M, NIT1, GEM, NPTX2, EPN2, RAI14, TXNIP, ARNT2, SNX7, VAMP1, MEIS1, APOD, RNASE1, MTSS1,
DST, SCGB2A1, SCGB1D2, PLA2G4A, SCGB2A2, ZDHHC11, COLEC12, DNAJB4, ARHGAP29, CXCL10, REEP1, WSB1, DKK3, FGFR2, 1060P11.3, LOC100272216, AREG, TRIM2, SCUBE2, PPP1R3C, UGT2B15, CCL5, MAP7, BLNK, CCN1,
CPA3, CD9, CXCR4

Decreased expression (21):
- ADGRG1 (adhesion G protein-coupled receptor G1)
- AIMP2 (aminoacyl tRNA synthetase complex interacting multifunctional protein 2)
- ATP2B1 (ATPase plasma membrane Ca2+ transporting 1)
- CDH2 (cadherin 2)
- CDK6 (cyclin dependent kinase 6)
- CXCL8 (C-X-C motif chemokine ligand 8)
- DDX10 (DEAD-box helicase 10)
- FABP5 (fatty acid binding protein 5)
- GLS (glutaminase)
- ID1 (inhibitor of DNA binding 1)
- JUNB (JunB proto-oncogene, AP-1 transcription factor subunit)
- MYC (MYC proto-oncogene, bHLH transcription factor)
- NUP98 (nucleoporin 98 and 96 precursor)
- ODC1 (ornithine decarboxylase 1)
- PRKCD (protein kinase C delta)
- PSAT1 (phosphoserine aminotransferase 1)
- S100A2 (S100 calcium binding protein A2)
- SCARB1 (scavenger receptor class B member 1)
- SERPINE2 (serpin family E member 2)
- SLC35F2 (solute carrier family 35 member F2)
- UBE2E3 (ubiquitin conjugating enzyme E2 E3)
